Organism: Homo sapiens
Source: CM4AI KOLF21J CRISPRi Gene Perturbation Atlas, Harmonizome

Up-regulated genes (283):
A4GALT, ACE2, ACSBG2, ADCK5, ADRA1D, AKNAD1, ALOX15, ALOX15B, ALPK1, ALX3, AMH, ANKRD53, ANKRD63, APBB1IP, APOA1, APOH, ARHGEF15, ARL5C, ASPA, ATP13A5, B3GNT9, BEST1, BRI3, BTBD16, BTN3A3,
C11orf91, C15orf62, C1orf116, C1QTNF1, CALHM3, CAMK2A, CANX, CARD16, CASS4, CATIP, CCDC198, CCR4, CCR9, CCSER2, CD22, CD36, CD48, CDC20B, CDCP2, CEMP1, CEP19, CES3, CFAP119, CFAP157, CFAP418,
CFAP47, CFAP58, CFAP61, CLIP4, COL8A2, CORO6, CRIM1, CTF1, CXCL13, CXXC1, CYSRT1, DBT, DDX53, DEFB131B, DERPC, DGAT2L6, DOK7, DPF3, DRC1, DRC5, DRP2, DSC1, ECE2, EGFLAM, EID3,
EIF4E1B, ELAVL4, EMC4, EPSTI1, EPX, EQTN, ETV7, FAM161B, FAM209B, FAM86B2, FAM90A11, FBLN7, FGD2, FGF20, FGF4, FITM1, FLACC1, FLNA, FRK, GATA1, GCNT3, GFRAL, GLB1L, GLIPR1, GMNC,
GPR151, GPR34, GPX2, GREM2, GREP1, GSTCD, GSTM2, GTF2A1L, H1-6, H3-5, HCST, HES4, HKDC1, HLA-DQB1, HTR1E, IDUA, IL11, IL23A, IL9R, INHBC, INPP4B, INSL3, IQCJ, IZUMO1, KBTBD12,
KCNE2, KCNJ12, KCNK10, KCNK7, KCNQ1, KIAA0586, KIAA2012, KIF12, KIF5C, KLHDC1, KMO, LCN10, LCN2, LECT2, LIME1, LINC02798, LIX1, LMO1, LRP2BP, LRRC3, LRTM3, LY6G6D, LY6H, MAB21L2, MATN4,
MEI1, MEIS1, MICAL3, MSLN, MTMR11, MUSK, MUSTN1, MYH14, MYO7B, NAT2, NATD1, NCLN, NEO1, NMUR1, NOX1, NPAP1, NPM2, NTN5, NUDT13, NUTM2G, OCSTAMP, OPRL1, OR1F1, OR9A2, OTOP3,
P2RX1, PABPC4L, PANK4, PCDHB1, PCDHB12, PCDHGC3, PDYN, PGM5, PHYHIPL, PIK3C2A, PLA2G4D, PLA2G5, PM20D1, PNMA8C, POF1B, PPP4R3A, PRCD, PRH2, PROB1, PROCA1, PRPH2, PRR23A, PRSS51, PTPN20, RAB11FIP4,
RANBP3L, RAPSN, RASL10B, RASSF10, RGPD3, RIPK4, RPL3L, RSPH6A, SCGB1A1, SELPLG, SEMA3G, SERPIND1, SFMBT1, SFRP5, SHC2, SLC16A8, SLC22A1, SLC22A9, SLC38A10, SLC38A11, SLC44A4, SLC6A7, SMIM41, SNIP1, SOCS7,
SORCS1, SOWAHA, SPDYE16, SPMAP2L, SPX, SRGAP2B, SRXN1, ST8SIA2, STOML3, SYF2, TACC2, TAS2R46, TAS2R5, TATDN1, TBX1, TBXT, TCN1, TEKTIP1, TERB1, TEX19, TFAP2E, TGM1, TLCD1, TMC2, TMIGD2,
TMPRSS5, TMPRSS6, TMPRSS7, TNC, TNNC1, TOR4A, TP53TG5, TPH1, TSLIG3C, TTLL10, TXNDC2, UBTD2, VCP, VIPR1, VTCN1, WDR53, WFDC1, WFIKKN2, WNT16, XKR9, YY2, ZAR1L, ZBTB40, ZBTB42, ZIC4,
ZNF285, ZNF471, ZNF503, ZNF584, ZNF606, ZNF804A, ZNF829, ZPBP

Silenced gene: GJD4
